CPC016 NPC 24H-geldanamycin-10.0
Homo sapiens, Enrichr library LINCS L1000 Chem Pert

Set type: genes differentially expressed after treatment with a drug or compound
Resource: https://clue.io/

Up-regulated or higher (107):
ZNF365 REEP4 CYP2A7P1 BTF3P11 CSK NRXN2 CTSE DST FAM234B IL13RA1 PPP1CC KRT34 COL4A3 ASPN KLHL9 CTRB2 IMPG1 AP2S1 PKLR CREBL2 PRPF4 HUS1 PLIN3 IL16 ADCY1
CEP104 POLG2 CENPC NBR1 LOX DTNA ITPR1 IGHMBP2 RAD50 TFCP2 NPRL3 ZKSCAN5 TPI1 CTNNAL1 IGHM TAPBPL EDEM1 RBMS1 TM4SF1 ZNF10 ITGBL1 MAP3K3 LOC100170939 ADRA1A ITGA2B
INF2 MT1G EIF3K KPNB1 CD81 EP300 DICER1 CLN3 GAPDH NFKBIB KIR2DL1 FOXM1 ITGB1BP1 BRD3OS ITGA5 NR2E3 TBC1D1 KLF3-AS1 CEBPZ CTF1 DYNC1LI2 MVB12B NEMP1 GNL3L H2BC8
XK RB1 RBKS ANKRD12 NREP APEH MIS18A FRZB MBNL1 OTOF EML3 NCR3 AOX1 WSB2 ARHGAP19 LOC100507009 MPZL1 CDC42EP4 CACNA1G TCP10L WNT7A IL17RC KDM4A ADAM17 MEIS3P1
CASKIN2 IDUA TBX10 COL4A6 CTSL MAP2K2 LMO4

Down-regulated or lower (102):
WIPI1, HIF3A, CDK2, CHMP2B, EFNA4, HGFAC, TGFBR2, CHD7, MAPKAPK5, BCAT1, CYP1A1, FAM163A, AGBL5, YJU2, ARHGAP25, ASS1, FAM153A, RUVBL1, CPNE6, ESRRA, CCNA1, CRNN, CEACAM5, APBB2, CDC25A,
DCUN1D4, HFE, ALDH6A1, RAI14, CTNND1, ERG, KIFBP, ACYP2, KPLCE, DEPDC5, ACOT9, LINC00574, MFNG, FAM149B1, SKP1, EPM2AIP1, HDC, ARTN, NALF2, CHKA, CPLANE1, DPT, FOLH1, EPN1, RSRP1,
GRN, REX1BD, CLSTN1, AKT1, C1QBP, RADX, TJP1, BECN1, BCR, GOLPH3L, DHRS2, IKBKE, CASP3, GTF2H4, DSCR4, ABCC3, DEGS1, ADCY2, UTP25, LSR, CORO1A, SENP6, RPS6KA1, NIBAN1, APOC4,
STAT5B, BAD, CENPN, CD27, NTRK2, BRD7, TEDC2, CAPRIN2, GTPBP4, TSEN2, PTGS1, ASAP3, ATP6V0A2, ALDH18A1, HMGCS1, PIP4K2B, ELP5, ACSBG1, FMO2, CD7, EMC9, RBM15B, ACRV1, FAS, AP4S1,
PRKACA, STAMBP
